Gene set: BRD-K84054400
Species: Homo sapiens
Database: Harmonizome dataset LINCS L1000 CMAP Chemical Perturbation Consensus Signatures
Set type: small molecule perturbation
Association: gene-small molecule associations by differential expression of gene following small molecule perturbation
Measurement: gene expression by L1000 assay

Increased expression (208):
PDS5B, MAL, UBL3, RPS4X, BMPR1B, EYA2, CD2AP, HDAC2, OPRK1, CREB1, GNL3, TPM1, CASD1, ADSS2, UGGT2, ACTR2, KIF5C, HES1, TENM1, MOK, PAX9, TBC1D1, SSB, TRDMT1, ITGB1,
NCKAP1, LRRC1, DST, COTL1, PALLD, TSPYL4, KDELR3, PTMA, KRT81, IPO5, HOOK2, DDX18, YME1L1, SDCBP, ERBIN, PEX1, MAGEA3, LYPD3, MXRA8, HMGN2, SF3B1, ARHGAP12, ZNF33B, MAGEA12, PRELID3B,
TGFB2, CRH, FABP5, SMC4, GPRC5C, SLC25A13, PCNP, TBC1D9, E2F5, SRSF3, NXN, MAN1A2, MPDZ, ZNF43, N4BP3, EHBP1, ANKRD26, GLIPR1, SIM2, FZD3, TPD52, SREK1, PITX1, CDK2AP1, PCNX4,
PPP1R13L, MAP1B, RAD23B, TRPC1, POSTN, METTL9, SOX10, RANBP1, MAGEA4, SAV1, FZD7, ZFAND1, PIGB, SELL, SH3TC1, NOTCH3, SRGN, GBP1, UBXN2B, WRN, CNBP, EPB41L2, DEK, PLA2G5, METTL3,
ACTR3B, GMDS, SLC12A5, ACTR3, MGAM, ALX1, NUP160, CSTA, PTP4A1, VAMP7, MLLT10, PRPF39, NT5C2, PMPCB, NAA50, MAGEA10, ANAPC13, SPANXD, MATR3, SF3B4, SLC4A4, CAAP1, WDR3, CA14, ADSL,
SCFD1, UBE2V2, PEX19, KANK2, NCOA1, S100A2, PSMD14, FAM149A, SERPINB8, UBXN4, CR2, CIAO1, PPP4R3B, FERMT2, SLC29A1, AGAP1, AP1AR, CLDN4, TPM4, PICALM, PRCP, MAGEC1, EIF3E, PTGES, DIMT1,
AKAP9, LOXL2, CPLANE1, HNMT, DPY19L2P2, ZFR, MTPAP, UBA2, GADD45A, U2SURP, SLC30A9, SPG21, PUM2, ENTR1, ADAM9, PTPRJ, RAB40C, NINL, FOXF2, TAF1C, CSGALNACT1, CCDC90B, GTPBP4, MAD2L1, ANP32E,
AKAP11, PFN2, TMED7, MAP3K1, SEC23IP, ID3, COL4A1, IBTK, PLOD2, PRKD3, RPS29, CLIC4, ZC3H7A, RRAGA, ADGRE1, TOMM20, NKX6-1, IMMT, LOC202181, ETS2, ZNF334, MERTK, RASA1, SLC22A4, CSDE1,
NXF2, LIN7C, FSTL1, SUCLG2, SRSF7, SSX3, LGI1, HACD1

Decreased expression (265):
LAMA3, TBXA2R, MAPK13, TPH1, CDK5RAP1, REEP4, AIPL1, TMEM115, CRYGB, CHD2, MAP2K5, FSCN3, PTHLH, SLC18A1, WDTC1, PGK2, SHCBP1L, TRPC6, VPS4A, TAS2R13, PYHIN1, CIAPIN1, FLRT1, PIK3C2B, TAAR5,
F2RL3, AIFM1, DENND2D, WIPI2, MMP28, TNIP2, SLC5A4, GFM1, ETV5, METTL2B, ATF5, BAZ2A, ZG16, ASIC2, TULP2, SLC46A3, GPRC5D, FLAD1, PGBD5, TMEM53, IL20RA, PLSCR2, DRICH1, SCGN, CCL2,
HSD17B2, STRADA, PRPS1L1, TMUB2, GUSB, LINC00588, GALNT6, TTC23, TBC1D2B, NARF, ZDHHC3, KDM4D, LINC01587, CANT1, RNF43, WRNIP1, HOXC5, CYLC2, QPRT, RNF34, USB1, SLC61A1, NYX, CTAGE1, FLT3,
NDUFAF5, CLN8, UBQLN3, ZNF695, CCNF, CCDC71, KLHL28, WBP4, INHBC, GPR157, BRD2, TPSAB1, SHB, RDH5, PSG1, NPVF, LINC00652, TEC, IL17RA, KXD1, MT4, CNNM2, PKD1L1-AS1, FGF20, MC5R,
IL6R, VSIG10, NDUFV1, ZW10, MYDGF, RNF122, CHRNB4, SMCP, FBXO21, DPM3, ITGA9, AMH, PGAP2, HFE, CCL8, FSCN1, GADD45B, OR7E24, SLC25A31, EFNB1, MMP1, ATP9A, TXK, PSG4, RNF125,
CEP131, CA1, FAXDC2, ZBTB44, RGL1, TAS2R1, TMEM143, NDUFA9, F11R, PPARD, PPP1R12B, IP6K2, BTN1A1, CEACAM3, NAA10, AMMECR1, HIF1AN, TEX264, SIL1, GRPR, SSTR3, GAK, SPIB, CCNT1, B3GALT5,
ECHDC2, SLC68A1, MMRN2, VWA5A, MKNK2, S1PR5, SGTA, POM121L2, SNRNP35, CSNK2A2, PKNOX1, CXXC1, BPNT1, SEC24C, STAP2, HCCS, PLLP, EMC7, ERG28, CRAT, PCK1, MFSD11, CLEC11A, DCAF11, SLC38A12,
KATNA1, MSTN, VEGFD, CNR2, BAIAP2L2, KLK1, LAMP5, ZNF264, BRAP, RUNX1, ABHD18, EOLA2, CFAP68, SCAMP2, SDF2, PI4KB, LAMC3, NDE1, SVEP1, GPRASP3, INPP5B, RALA, FOXJ3, OR10H3, TSHZ2,
RIMBP2, TAOK1, H2BC15, PLA2G1B, HOXD11, TFIP11, GOLGA1, EIF5A2, MFHAS1, ZNF839, SUGP1, BLK, TPMT, HOXD1, TTC39A, TNFRSF13B, TSBP1, FAABTP, OR2B2, KIAA0930, GID4, LDHAL6B, HCRTR2, CELA2B, DDRGK1,
FOXO4, OR3A2, CHST5, NXF3, DAPP1, LY6G6C, DPYSL4, HARS1, CTNNA2, TIAM2, SLC26A3, GRM6, SPAM1, USP29, ATOX1, CYP27B1, PCDH11X, PIGT, AP1G1, PLEKHM1, PDHA2, OR3A3, CFAP70, ANKRD7, MC2R,
SELP, GLA, ABCA3, ANKRD11, CYP17A1, SLC25A28, MS4A12, LUZP1, TM9SF3, NDUFA3, DHX30, CDHR2, PROX1, RNF187, IDH3B
